# Diammonium Glycyrrhizinate_HepG2/C3A

Organism: Homo sapiens
Source: Harmonizome dataset Tahoe Therapeutics Tahoe 100M Perturbation Atlas
Set type: drug perturbation
Association: gene-drug perturbation associations by differential expression of gene following drug perturbation
Measurement: gene expression by RNA-seq

Diammonium Glycyrrhizinate perturbation in HepG2/C3A cell line (Tahoe Therapeutics)

Increased expression (100):
AKAP12, RPL11, RPS12, RPL23, HSP90AB1, DSPP, RPL37A, RACK1, ERRFI1, ENO1, SPTBN1, RPL3, AHSG, NDRG1, RPL26, TMSB10, SLC38A2, EEF2, RPS3, NAP1L1, RPS17, SERPINE1, ITGA2, KLF6, PLOD2,
AFDN, TIMP1, RNASET2, SVIL, RALGAPA2, ATP1B1, RPL12, TF, HIVEP2, MT2A, SERPINA3, CRY1, EHBP1, RPS19, PEG3, TNS1, RPS8, NEDD9, RERE, RPS14, RPL37, CCL20, IGF2BP2, RPL4, HNRNPH1,
LOC112694756, RPL31, ISG15, NKD1, PTPRF, SAMD4A, HMGA1, LMCD1, MBNL2, FNDC3B, FLNB, RPL9, RPS27A, MALRD1, MBNL1, TOMM20, UACA, RPL27, IGFBP1, FAM107B, PTPRM, NFE2L1, SORL1, RPL7, RPL30,
ACSL5, NPM1, FMNL2, SERINC1, WWC2, NACA, AHR, CSDE1, LYZ, S100P, CFB, TCIM, DUSP6, GK, SON, RPS15A, RPL18, FAT1, B2M, KIF21A, SRRM2, TMEM181, RPL17-C18orf32, STC2, SMAD3

Decreased expression (100):
- SERPINA1 (serpin family A member 1)
- IGF2 (insulin like growth factor 2)
- APOA2 (apolipoprotein A2)
- GAPDH (glyceraldehyde-3-phosphate dehydrogenase)
- C3 (complement C3)
- GPC6 (glypican 6)
- APOB (apolipoprotein B)
- VCL (vinculin)
- RTN4 (reticulon 4)
- TNFSF14 (TNF superfamily member 14)
- STAT1 (signal transducer and activator of transcription 1)
- PABPC1 (poly(A) binding protein cytoplasmic 1)
- POTEF (POTE ankyrin domain family member F)
- ITGAV (integrin subunit alpha V)
- RPS21 (ribosomal protein S21)
- ACTG1 (actin gamma 1)
- TMEM123 (transmembrane protein 123)
- BCL2L1 (BCL2 like 1)
- ROCK2 (Rho associated coiled-coil containing protein kinase 2)
- KIAA1217 (KIAA1217)
- PDIA3 (protein disulfide isomerase family A member 3)
- ICAM1 (intercellular adhesion molecule 1)
- SOX5 (SRY-box transcription factor 5)
- ITCH (itchy E3 ubiquitin protein ligase)
- PDE4D (phosphodiesterase 4D)
- MAP1LC3B (microtubule associated protein 1 light chain 3 beta)
- GPC3 (glypican 3)
- ARPC2 (actin related protein 2/3 complex subunit 2)
- SMURF2 (SMAD specific E3 ubiquitin protein ligase 2)
- ZBTB20 (zinc finger and BTB domain containing 20)
- BMPR2 (bone morphogenetic protein receptor type 2)
- UBASH3B (ubiquitin associated and SH3 domain containing B)
- HSP90B1 (heat shock protein 90 beta family member 1)
- TRMT11 (tRNA methyltransferase 11)
- ARHGEF12 (Rho guanine nucleotide exchange factor 12)
- FBF1 (Fas binding factor 1)
- RPL38 (ribosomal protein L38)
- MRTFA (myocardin related transcription factor A)
- RPS6 (ribosomal protein S6)
- PTPN12 (protein tyrosine phosphatase non-receptor type 12)
- NHSL1 (NHS like 1)
- ACTR2 (actin related protein 2)
- GMDS (GDP-mannose 4,6-dehydratase)
- SCN9A (sodium voltage-gated channel alpha subunit 9)
- PHIP (PHIP subunit of CUL4-Ring ligase complex)
- TAOK1 (TAO kinase 1)
- KPNB1 (karyopherin subunit beta 1)
- PERP (p53 apoptosis effector related to PMP22)
- CHCHD2 (coiled-coil-helix-coiled-coil-helix domain containing 2)
- RAP1B (RAP1B, member of RAS oncogene family)
- UBE2D2 (ubiquitin conjugating enzyme E2 D2)
- PTCHD4 (patched domain containing 4)
- FCHSD2 (FCH and double SH3 domains 2)
- RAB7A (RAB7A, member RAS oncogene family)
- PHACTR4 (phosphatase and actin regulator 4)
- CAMK2N1 (calcium/calmodulin dependent protein kinase II inhibitor 1)
- LRRTM4 (leucine rich repeat transmembrane neuronal 4)
- MT1X (metallothionein 1X)
- CST3 (cystatin C)
- TRIM26 (tripartite motif containing 26)
- ITGA1 (integrin subunit alpha 1)
- LPGAT1 (lysophosphatidylglycerol acyltransferase 1)
- GRB2 (growth factor receptor bound protein 2)
- SDC4 (syndecan 4)
- MT1E (metallothionein 1E)
- PCNX4 (pecanex 4)
- TNFRSF10D (TNF receptor superfamily member 10d)
- S100A10 (S100 calcium binding protein A10)
- FKTN (fukutin)
- VDAC1 (voltage dependent anion channel 1)
- SERBP1 (SERPINE1 mRNA binding protein 1)
- AOPEP (aminopeptidase O (putative))
- RPS15 (ribosomal protein S15)
- RPS16 (ribosomal protein S16)
- GSK3B (glycogen synthase kinase 3 beta)
- PCBP2 (poly(rC) binding protein 2)
- CYB5R3 (cytochrome b5 reductase 3)
- ETFA (electron transfer flavoprotein subunit alpha)
- RAB1A (RAB1A, member RAS oncogene family)
- ERLEC1 (endoplasmic reticulum lectin 1)
- PAIP2 (poly(A) binding protein interacting protein 2)
- UBE2R2 (ubiquitin conjugating enzyme E2 R2)
- FHIT (fragile histidine triad diadenosine triphosphatase)
- GPHN (gephyrin)
- TPM4 (tropomyosin 4)
- PPP1CC (protein phosphatase 1 catalytic subunit gamma)
- TMEM87A (transmembrane protein 87A)
- MKLN1 (muskelin 1)
- MED13 (mediator complex subunit 13)
- ERC2 (ELKS/RAB6-interacting/CAST family member 2)
- SUMF1 (sulfatase modifying factor 1)
- CANX (calnexin)
- PARD3 (par-3 family cell polarity regulator)
- ANXA5 (annexin A5)
- CCNL1 (cyclin L1)
- P4HB (prolyl 4-hydroxylase subunit beta)
- ITIH2 (inter-alpha-trypsin inhibitor heavy chain 2)
- UBE2K (ubiquitin conjugating enzyme E2 K)
- CEMIP2 (cell migration inducing hyaluronidase 2)
- PPP1R9A (protein phosphatase 1 regulatory subunit 9A)
